Organism: Homo sapiens
Source: Enrichr library LINCS L1000 Chem Pert
Set type: genes differentially expressed after treatment with a drug or compound
Resource: https://clue.io/

Up-regulated or higher (55):
ARHGAP19, PLSCR2, CLN3, PTK2B, ZNF148, SMC1A, PRY, PMM2, CASKIN2, ERAP1, MAU2, INVS, AKR1A1, NEU2, TAFAZZIN, ADRA1A, PKP3, SH3BP5, AKIRIN2-AS1, SLC30A10, SLC29A1, ARG1, BNC2, ITGA2B, ESD,
DTL, MBNL2, ERLIN1, RNASEH2A, RALGDS, MIS18A, LIMCH1, RNF34, KAT7, IL16, ALDOB, UBQLN2, NOC2L, ZRSR2, CDHR1, FAM234B, RPAP1, EP300, SYNGR3, EDEM3, ERGIC3, TFDP2, ANKRD12, SPDL1, CCND2,
AASS, LOXL1, TMEM258, CD40, CD81

Down-regulated or lower (29):
- CHUK (component of inhibitor of nuclear factor kappa B kinase complex)
- TBC1D31 (TBC1 domain family member 31)
- CPSF7 (cleavage and polyadenylation specific factor 7)
- DNAJA2 (DnaJ heat shock protein family (Hsp40) member A2)
- SEC22B (SEC22 homolog B, vesicle trafficking protein)
- DSC3 (desmocollin 3)
- DLK2 (delta like non-canonical Notch ligand 2)
- CD40 (CD40 molecule)
- TGFBR2 (transforming growth factor beta receptor 2)
- FOXJ3 (forkhead box J3)
- HFE (homeostatic iron regulator)
- ATP6V1D (ATPase H+ transporting V1 subunit D)
- DUSP3 (dual specificity phosphatase 3)
- CENPC (centromere protein C)
- CACNB1 (calcium voltage-gated channel auxiliary subunit beta 1)
- CAPN9 (calpain 9)
- DCP1A (decapping mRNA 1A)
- MYL9 (myosin light chain 9)
- ZNF862 (zinc finger protein 862)
- LHX1 (LIM homeobox 1)
- CD164 (CD164 molecule)
- JMJD6 (jumonji domain containing 6, arginine demethylase and lysine hydroxylase)
- CCDC40 (coiled-coil domain 40 molecular ruler complex subunit)
- CCDC33 (coiled-coil domain containing 33)
- LSR (lipolysis stimulated lipoprotein receptor)
- CIAO3 (cytosolic iron-sulfur assembly component 3)
- ITFG1 (integrin alpha FG-GAP repeat containing 1)
- EML3 (EMAP like 3)
- NET1 (neuroepithelial cell transforming 1)

Gene list: CPC012 MCF7 24H-BRD-K74797618-10.0
